SRC_overexpression_277_GSE15161
Homo sapiens, Harmonizome dataset GEO Signatures of Differentially Expressed Genes for Kinase Perturbations

Study: GSE15161
Link: http://www.ncbi.nlm.nih.gov/geo/query/acc.cgi?acc=GSE15161
Set type: kinase perturbation
Association: gene-kinase associations by differential expression of gene following perturbation of kinase
Measurement: gene expression by microarray

Increased expression (300):
TOMM20 FLOT2 NAMPT GPBP1 SLC2A1 MLX MXI1 RAB31 NDUFA7 GET3 PPDPF MAP2K1 PGS1 HNRNPH2 NIPSNAP3A DTNBP1 SAT1 KDM3A AP3B1 DNAJC8 AKR1B10 AK2 SLK UBE2R2 CBLB
QDPR PGK1 DNAJB9 PLIN3 RCOR1 MTPN PPP2R5E ARPC1A KIF3A UBXN1 NBR1 RAB11A TMEM14C PCDH7 RAB4A NUP54 SAMD4B LMTK2 SOX4 METTL6 EIF4E SZRD1 BCLAF3 CDC42SE1 RSBN1
MRPS18A ANO8 PAPSS1 RNF11 RIPK1 ALDH9A1 IL4R GPR137B DCTN3 ERRFI1 SNX6 PAK1IP1 THOC2 GRB2 RNF38 ODC1 AMPD2 CISH MTOR INTS12 HOMER3 CCNG2 ADIPOR2 HGS AGAP3
VEGFB PDCD6 PIP4P1 BLTP2 PIP4K2C TMEM237 SART3 MRPL45 CEP170 UROD TTI1 NDRG1 GOLGA7 PPP1R18 PGD CCNL2 GALK1 MSANTD4 WBP2 NFKBIZ CNOT6 FAM111A TTC19 CMAS NT5DC3
PPP2R2A PUM2 FBXL5 PTPN12 CDK4 PRELID2 LITAF PDK3 RABGGTA DNAJC15 IER3 RUFY1 DCBLD2 PRKX MINK1 COMMD10 WIPF1 CLP1 TOB2 NAA16 GOLGA4 HSDL1 PARD3 TMEM41B ATP6V0C
LTAP1 ERO1A ACO2 BRD2 HIGD2A ICMT LRIG2 TWF1 CNDP2 OTUD4 ZNF653 BCL6 ITPR3 ATP6V1F PAFAH1B3 PKIG YTHDF3 MIMS1 TPBG POLR2D FNIP2 CHMP4B SDHD DAP3 SKP1
NELFB JAK2 ORMDL1 FAF1 GRPEL1 SCARB1 SCAMP2 PPARD ARMCX1 ZBTB7B SH3YL1 STXBP1 DDX41 SARNP KATNA1 BAG6 CHP1 CYC1 RAB24 TTC1 TTC9C CCDC22 NAP1L4 HDAC5 CSNK1G1
VRK3 POLR2C CCNT1 TRIM8 ALKBH5 HNRNPH1 LCLAT1 SH3BGRL2 SESTD1 CCDC43 USP45 POLR2G ACSL4 HNRNPLL PARK7 ACTR8 FEM1B PGAM1 STARD3 DYNC1LI1 PDK1 FBXL12 ST3GAL4 HIPK1 CCDC71L
BCORL1 PEX5 CLIP4 MMS19 MPDU1 PIGA DTX2 SPRED1 CTSB PFKFB3 GMFB TDP2 BNIP3L BCL2L11 ADAM17 DCAF1 NKAPD1 ZNF655 MRPS22 GATAD1 ATP6V1C1 LMBR1L SLC16A3 CCSAP LEO1
MYD88 SREK1 GNAI3 NOCT TMEM87B YTHDC1 STEAP2 RBPJ EGLN3 EGLN1 USP6NL MAPK11 YPEL5 MAGOH USP22 LLGL1 CLIP2 VPS35 TMEM171 WDR45 SHOC2 VPS11 ELP1 CLN8 GALM
ASXL2 MARCKSL1 SPRED2 TFRC GTF2E2 MRPL10 FNDC4 MEX3D GRN SMIM3 NF2 NDUFC2 COASY PALS1 GBA1 KDM1A UTP14A LIMD1 NEK6 POMP FAM114A2 PSMD4 RNF5 TRAK1 CCNL1
NAA20 IP6K2 SEH1L MTHFD2L AGO2 DNAJB6 WTIP CMIP RAB11FIP5 SDC1 RTRAF DRAM2 SEPTIN10 VEGFA TRPM7 CNOT8 LRP8 CHD4 G6PD TJP2 PPA2 ADPRS LYPLA2 CRELD2 PRDX5

Decreased expression (300):
NCLN, FKBP9, CDK7, SNAPIN, TSLIG3A, RBBP7, TPRG1L, SRSF3, RDX, RPL15, DNAJC3, PIEZO1, SNX7, CKAP4, SUN1, ZNF275, EMC3, NDUFV2, MKRN2, PPP2R3A, GOLGA2, SEC24D, SLC39A7, PYCR1, CREB3L2,
PKD1, IFT20, PPP2R5D, TIMM21, DNAJC25, BCAR1, NFYC, LARGE1, ACADVL, EIF2B1, H1-0, CERS5, ZNF449, UBTF, XPOT, ALDH1L2, TTC4, NFATC3, PIGK, SCAF8, SLC25A4, VPS52, EI24, PARPBP, SSPN,
MOB1A, TM9SF3, ENTPD5, MGAT1, KLF7, SLC3A2, ADD3, MYO1C, FECH, MSRB3, GLUD1, REXO2, ABHD17C, IPO4, PPIC, SELENON, GOLGA5, P4HA3, FZD2, PRNP, CCDC102A, CTDSP1, TMCO1, TEDC1, ANKRD46,
COMMD3-BMI1, SVIL, JPT2, LMAN2, ID3, CAND1, VPS4A, RNF26, SLC39A11, MTSS2, ERP44, ZNF362, YARS1, EMC7, GAB1, TMEM168, PGRMC1, ME1, FADS3, SDF2, PJA2, RPIA, MORF4L2, BRMS1L, YEATS4,
PPP1R12A, ANAPC4, SPPL3, SAMD4A, DDB1, HNRNPDL, CNTLN, FAT1, ELP3, INPP5B, RYK, GPAA1, MRPL51, DUS3L, MRPL24, APPL1, MED27, CCDC107, NFX1, RAB33B, SLC7A1, PDGFRB, H2AZ1, GSE1, AGPAT4,
PDCD6IP, DNAJC10, ANTXR1, RPS6KA4, KCTD17, ETFB, ZNHIT2, AJUBA, COL1A2, RCC1L, HSPG2, PCSK7, ARID2, C11orf24, NONO, ZBTB14, CALU, TSPYL4, ZFP90, UBE2E1, CALHM2, FAF2, IPO13, ANKMY2, CAPN7,
ATG9A, BAHCC1, MKI67, SERPINH1, RPN1, MYH9, ATP1B3, SLC10A3, TRIM3, HMMR, PLEKHF1, CTBP1, LOXL1, PPP1R37, GHDC, COL6A2, TMEM123, TLN1, MSRB1, SIDT2, ITGBL1, FAM76A, NPEPL1, DDX1, HAUS7,
YIPF4, RAB11B, RNF6, RAB34, DPAGT1, SH3BGRL, FLNC, COPG1, S100A6, ARFIP1, VDAC1, CLOCK, COL6A1, MAGOHB, ATL3, MAN2C1, DCTN5, AURKAIP1, COPB1, DOLK, MTMR9, AMZ2, PCBP4, RAB23, TRAPPC3,
NCKAP1, PCNX1, ANAPC2, GDAP2, SKI, MPV17L2, DNAJB4, HDAC8, NUAK2, C18ORF21, SMTN, FKBP10, PCBP2, CLIC4, WBP4, MRPS34, SLC39A13, DIAPH3, KCTD10, TXNDC5, RTN3, LOX, LANCL2, PRADC1, GNG10,
TTC28, SLC7A5, PREB, OSTC, DPH3, EIF1AY, SLC6A9, LIPT2, MRPL30, PGGT1B, ARFGAP1, SIAH1, USF2, DEDD, HNRNPA0, MTMR1, BRD9, SMG5, NUP42, ANKRD16, GLI3, ADH7, ARCN1, FAM53A, MAGEE1,
UBE2N, RNF216, MAP2K3, IQGAP3, DPP9, SMIM13, FBH1, DHDDS, CNOT12, GNA12, CNPY3, CNN2, CNN3, ERGIC1, NDUFB3, CYP1B1, MAP7D1, PHLPP1, NRBP1, NELFA, FLNA, INAFM1, HCFC2, PRDX3, CMTR1,
MIA3, ELOVL1, ZNF282, VAMP8, GMPPA, LGALSL, DNAJB12, MICAL3, DNMBP, PRKCD, FHIP2A, ANAPC16, FOCAD, ANO10, UQCRB, MIOS, CAV1, FBXO9, ZNF212, PBX3, TROAP, BGN, H2AX, ODR4, KLF4
